Gene list: CPC019 MCF7 6H-wortmannin-10.0
Species: Homo sapiens
Database: Enrichr library LINCS L1000 Chem Pert
Set type: genes differentially expressed after treatment with a drug or compound
Resource: https://clue.io/

Up-regulated or higher (100):
- ACTR5 (actin related protein 5)
- ADAMTS7 (ADAM metallopeptidase with thrombospondin type 1 motif 7)
- ADCY2 (adenylate cyclase 2)
- ADCY3 (adenylate cyclase 3)
- ADCY9 (adenylate cyclase 9)
- ADCYAP1 (adenylate cyclase activating polypeptide 1)
- AGL (amylo-alpha-1,6-glucosidase and 4-alpha-glucanotransferase)
- AGO2 (argonaute RISC catalytic component 2)
- ALG8 (ALG8 alpha-1,3-glucosyltransferase)
- AMOT (angiomotin)
- AMPD3 (adenosine monophosphate deaminase 3)
- ANK2 (ankyrin 2)
- ANKMY1 (ankyrin repeat and MYND domain containing 1)
- AOX1 (aldehyde oxidase 1)
- AP3S2 (adaptor related protein complex 3 subunit sigma 2)
- AQP4 (aquaporin 4)
- ARFGEF1 (ARF guanine nucleotide exchange factor 1)
- ARRB2 (arrestin beta 2)
- ATF2 (activating transcription factor 2)
- ATN1 (atrophin 1)
- ATP2A3 (ATPase sarcoplasmic/endoplasmic reticulum Ca2+ transporting 3)
- ATP6V0C (ATPase H+ transporting V0 subunit c)
- ATXN10 (ataxin 10)
- BABAM2 (BRISC and BRCA1 A complex member 2)
- BCAN (brevican)
- BIRC2 (baculoviral IAP repeat containing 2)
- BLNK (B cell linker)
- BLOC1S1 (biogenesis of lysosomal organelles complex 1 subunit 1)
- CALML4 (calmodulin like 4)
- CAPN10 (calpain 10)
- CAPNS1 (calpain small subunit 1)
- CASKIN2 (CASK interacting protein 2)
- CCNA2 (cyclin A2)
- CCND2 (cyclin D2)
- CCR6 (C-C motif chemokine receptor 6)
- CCT6A (chaperonin containing TCP1 subunit 6A)
- CDC42EP1 (CDC42 effector protein 1)
- CDC5L (cell division cycle 5 like)
- CENPQ (centromere protein Q)
- CEP104 (centrosomal protein 104)
- CHRNG (cholinergic receptor nicotinic gamma subunit)
- CLEC4A (C-type lectin domain family 4 member A)
- CRCT1 (cysteine rich C-terminal 1)
- CSF3R (colony stimulating factor 3 receptor)
- CSNK1A1 (casein kinase 1 alpha 1)
- CYBB (cytochrome b-245 beta chain)
- DMPK (DM1 protein kinase)
- DUSP7 (dual specificity phosphatase 7)
- EBP (EBP cholestenol delta-isomerase)
- ECD (ecdysoneless cell cycle regulator)
- EI24 (EI24 autophagy associated transmembrane protein)
- ELAC2 (elaC ribonuclease Z 2)
- ELF5 (E74 like ETS transcription factor 5)
- ENTREP3 (endosomal transmembrane epsin interactor 3)
- ERG28 (ergosterol biosynthesis 28 homolog)
- ETV2 (ETS variant transcription factor 2)
- FDFT1 (farnesyl-diphosphate farnesyltransferase 1)
- FRS2 (fibroblast growth factor receptor substrate 2)
- FXN (frataxin)
- FZD2 (frizzled class receptor 2)
- GABBR2 (gamma-aminobutyric acid type B receptor subunit 2)
- GAR1 (GAR1 ribonucleoprotein)
- GBE1 (1,4-alpha-glucan branching enzyme 1)
- GCLC (glutamate-cysteine ligase catalytic subunit)
- GJD2 (gap junction protein delta 2)
- GLRX (glutaredoxin)
- GNL3L (G protein nucleolar 3 like)
- GPER1 (G protein-coupled estrogen receptor 1)
- GTF2H3 (general transcription factor IIH subunit 3)
- H2BC8 (H2B clustered histone 8)
- HCCS (holocytochrome c synthase)
- HESX1 (HESX homeobox 1)
- HK1 (hexokinase 1)
- HK2 (hexokinase 2)
- JAG2 (jagged canonical Notch ligand 2)
- KRT84 (keratin 84)
- LOXL1 (lysyl oxidase like 1)
- LRRC15 (leucine rich repeat containing 15)
- MAGEB2 (MAGE family member B2)
- MAGOHB (mago homolog B, exon junction complex subunit)
- MVB12B (multivesicular body subunit 12B)
- NEU2 (neuraminidase 2)
- NOTCH1 (notch receptor 1)
- NPAS2 (neuronal PAS domain protein 2)
- NPRL3 (NPR3 like, GATOR1 complex subunit)
- NTRK2 (neurotrophic receptor tyrosine kinase 2)
- PKP3 (plakophilin 3)
- PPP1R14B (protein phosphatase 1 regulatory inhibitor subunit 14B)
- PRR14 (proline rich 14)
- PTBP2 (polypyrimidine tract binding protein 2)
- PTK2B (protein tyrosine kinase 2 beta)
- PVR (PVR cell adhesion molecule)
- RAC2 (Rac family small GTPase 2)
- RELB (RELB proto-oncogene, NF-kB subunit)
- SOS2 (SOS Ras/Rho guanine nucleotide exchange factor 2)
- SPACA9 (sperm acrosome associated 9)
- STX1A (syntaxin 1A)
- TRIM13 (tripartite motif containing 13)
- TWF2 (twinfilin actin binding protein 2)
- VWA7 (von Willebrand factor A domain containing 7)

Down-regulated or lower (51):
- ABHD2 (abhydrolase domain containing 2, acylglycerol lipase)
- ACAA1 (acetyl-CoA acyltransferase 1)
- AIP (AHR interacting HSP90 co-chaperone)
- AKR1B1 (aldo-keto reductase family 1 member B)
- AP1M2 (adaptor related protein complex 1 subunit mu 2)
- ARHGAP25 (Rho GTPase activating protein 25)
- ARMH3 (armadillo like helical domain containing 3)
- ASAP2 (ArfGAP with SH3 domain, ankyrin repeat and PH domain 2)
- ATG9A (autophagy related 9A)
- ATP8B4 (ATPase phospholipid transporting 8B4 (putative))
- CALM1 (calmodulin 1)
- CAMSAP1 (calmodulin regulated spectrin associated protein 1)
- CD22 (CD22 molecule)
- CDC40 (cell division cycle 40)
- CDK10 (cyclin dependent kinase 10)
- CEP85 (centrosomal protein 85)
- CLPTM1 (CLPTM1 regulator of GABA type A receptor forward trafficking)
- COBLL1 (cordon-bleu WH2 repeat protein like 1)
- COL11A2 (collagen type XI alpha 2 chain)
- COL18A1 (collagen type XVIII alpha 1 chain)
- COL6A1 (collagen type VI alpha 1 chain)
- CREB1 (cAMP responsive element binding protein 1)
- CRYGB (crystallin gamma B)
- CRYZL1 (crystallin zeta like 1)
- CSNK1A1 (casein kinase 1 alpha 1)
- DDX6 (DEAD-box helicase 6)
- DEPDC5 (DEP domain containing 5, GATOR1 subcomplex subunit)
- DPP6 (dipeptidyl peptidase like 6)
- DSCC1 (DNA replication and sister chromatid cohesion 1)
- EED (embryonic ectoderm development)
- FAM149B1 (family with sequence similarity 149 member B1)
- FBXO9 (F-box protein 9)
- FGD1 (FYVE, RhoGEF and PH domain containing 1)
- FKBP4 (FKBP prolyl isomerase 4)
- GMDS (GDP-mannose 4,6-dehydratase)
- GNAT1 (G protein subunit alpha transducin 1)
- GRN (granulin precursor)
- GTF2H4 (general transcription factor IIH subunit 4)
- HLA-B (major histocompatibility complex, class I, B)
- LINC01565 (long independently transcribed non-coding RNA 1565)
- LPGAT1 (lysophosphatidylglycerol acyltransferase 1)
- MELK (maternal embryonic leucine zipper kinase)
- MIR9-1HG (MIR9-1 host gene)
- NPAS2 (neuronal PAS domain protein 2)
- NUSAP1 (nucleolar and spindle associated protein 1)
- POU2F2 (POU class 2 homeobox 2)
- PSMG1 (proteasome assembly chaperone 1)
- RXYLT1 (ribitol xylosyltransferase 1)
- SH3BP5 (SH3 domain binding protein 5)
- URI1 (URI1 prefoldin like chaperone)
- XPO7 (exportin 7)
